Set: BRD-K45635721
Species: Homo sapiens
Database: Harmonizome dataset LINCS L1000 CMAP Chemical Perturbation Consensus Signatures
Set type: small molecule perturbation
Association: gene-small molecule associations by differential expression of gene following small molecule perturbation
Measurement: gene expression by L1000 assay

Increased expression (215):
GAA, HS2ST1, GOSR1, WWOX, AHI1, NOVA1, KAT2B, CLCN5, PTBP2, ZDHHC17, RAB3GAP1, CILK1, NR5A2, CD4, PTPRZ1, CD36, SMC5, KCTD9, STXBP3, APP, YTHDC2, KCTD3, ENPP2, OXSR1, OPRPN,
TMEM39A, TMED5, C6orf62, BTAF1, PIM1, INHBE, EP300, ZFAND6, TUG1, CCDC93, MYO9A, APOOL, PAFAH1B1, ZC3H11A, SECISBP2L, EFNA1, MAN2B1, TOR1AIP1, NBR1, STX2, TRIB1, P3H2, QSOX1, RAB5A, ACSL1,
TDG, CCDC47, ABCA8, TTC19, SLC25A3, CDC73, TMX4, TBC1D15, ATP2B1, PHACTR2, GCC2, CHFR, SEPTIN7, SYNE2, LTN1, SLC30A10, MAOB, TACC1, NPPB, SEZ6L, CHST11, PROX1, CDH2, GFPT2, PHLPP2,
KDM3A, SFPQ, SLC6A2, NHLRC2, RALGAPA1, DHX15, PANK3, KDM6A, QKI, ZNF140, UBE3A, CNTN1, TNXB, MT1H, ST8SIA1, SOCS3, COL9A2, NAP1L2, GOLPH3, B4GALT4, NLGN4X, BNIP3L, MMP20, IL6ST, CDON,
PRRC2C, ETAA1, STAG1, CCNA2, EIF2AK3, RRP15, ANGPT2, PLK4, MFSD1, BLTP3B, RAB7A, UGT2B4, HNRNPH2, CRY1, MORC3, LAPTM4A, METTL4, PCSK5, ATXN7L3B, ODR4, MAGEA1, TVP23B, ASTN1, ENOSF1, DDX3X,
PSME4, ZCCHC8, ARHGAP5, LAMP1, STX12, BUB3, LRRC8B, CRABP1, VCL, ZNF518A, CMA1, SLTM, DEK, LRRC36, PKNOX2, PLCXD1, AVPR2, GARS1, KCNK3, PPM1B, SNX10, CASC3, ADNP2, PLOD2, PPARGC1A,
PLA2G1B, SLC9A2, PDGFD, RASSF2, DMXL2, VEZF1, DMTF1, DMXL1, MMP16, TWF1, TADA2A, ADAMTS9, TRA2B, CCL23, PKN2, SCN9A, RNMT, SPAST, DPP8, SLITRK5, H2BC11, NPTX2, SRSF11, HIVEP1, DDX5,
RO60, NCOA1, COL9A1, INPP5K, TMEM131L, PER2, CLCN3, ARHGAP6, SEC24A, INSM1, SEC23B, AACS, ZNF654, YY1AP1, KLF11, DHX29, PPP2R5A, NEK7, KLF10, IL1R2, MORF4L1, NR1H4, TAF1B, DENR, NGLY1,
PACSIN2, TRPC4, SPAG9, VPS13B, SLC33A1, GATA6, GNAT3, LRRC49, LIMS1, C5orf22, LTB4R, TPR, C1QA, CD3E, ARHGAP19

Decreased expression (249):
CBR1, HSP90B2P, ITGB5, STK25, ANAPC15, BCS1L, P2RX5, RUVBL2, GATA2, NDUFA3, PAX8, RPL29, C8orf44, STX1A, SEMA3F, GSTP1, THAP4, BDH1, KIT, ASMTL, NQO1, STK16, NUP62, BFAR, ZFTRAF1,
CRLF1, CEACAM6, NDUFS8, ELOB, LINC00623, LAMTOR2, NELFCD, MRPS34, LYN, CYP27A1, DFFA, FUZ, HINT1, STOML2, ST6GALNAC2, NTHL1, UCHL1, ICAM3, FEV, MCF2L, SMU1, DNAAF11, DNAAF5, COPS7B, CACNB3,
ZNRD2, PMS2P5, DDN, LY86, GTF2IRD1, NDUFA7, TIMM10, C1orf35, TRIM48, APOBEC3G, ZMAT4, RPL35, PTPRT, TALDO1, ABHD11, UNC93B1, IFIT3, GADD45GIP1, OPHN1, ATP5MC1, TGIF2, MRPL57, COPS8, NCAPD2, GTF2F1,
AKR1B1, C19orf53, ADCY9, OAS2, IFT88, CYBA, LPAR3, SNRPD2, SUGCT, BCL11A, PPP1R7, ALKBH4, LRRK1, CEACAM5, GUCY1A1, GM2A, NQO2, LINC00474, ATG7, CAPN10, HACD3, PERP, RAB3D, ARHGEF5, ETS2,
POLR2L, PAFAH1B3, DDX56, TMEM209, RTP4, RNF185, SLC35H1, DCAKD, FKBP1B, RASSF7, UQCC1, CD48, MOCS3, NT5E, XAF1, TRMT112, CUTC, RTF2, FAT2, MUC16, CIAO1, DEAF1, SDC1, CTSS, CCDC51,
TPX2, SLC41A3, KRT6A, GFRA1, RIC8A, GATA3, RPL38, MGAT5, TDRD3, SLC6A6, SAMD9, GPER1, RIMBP2, INF2, NOP10, PSMA7, RRP9, ARHGEF17, ABCB8, DNAH7, GNB1L, HRAS, ATP5PO, MSH2, ADRM1,
CTNNBL1, PTENP1, ARRB1, SCD5, HDAC6, GABRA1, PAFAH1B2, NOC2L, ORAI2, MS4A1, NCLN, IFIH1, TINAGL1, TFAP2A, OAS3, URM1, DECR2, SLC2A4RG, CD37, CALHM2, TBC1D2, KCNA3, RPL18, IFT22, CACNG3,
VWA7, EDF1, OSM, EPHA4, CUEDC2, PTDSS2, RAE1, HMGB1, MGAT4B, RPL19, RPS11, FBXL2, AKT2, PAM16, CYC1, PRSS23, PDE4DIP, XRCC1, NT5C3A, CTNNBIP1, CLDN3, PRPF31, CAMK2G, OR7C2, CDKL2,
SLC44A4, SLC29A2, SIX1, CD70, MRPL17, DUS1L, EMX2, AGPS, ESRP2, CDC37, CHMP2A, MRPL23, NDUFB3, KIR3DL3, GTF2I, KMT2A, EIF2S3, C2CD2, TNS4, ARL6IP5, SEPTIN4, CASP2, EIF3I, MUC4, HOXC10,
NSUN5, PLXNB1, ZNF224, SCEL, FTL, EI24, RPL10A, GPX1, HSF1, AMBRA1, AKR1C3, ZNF576, ABCF2, RFC2, CUL1, CACNA2D2, NDUFA10, MRPL44, POLR2E, IFIT1, DTX4, CD1C, RIGI, SP110
